Organism: Homo sapiens
Source: CM4AI KOLF21J CRISPRi Gene Perturbation Atlas, Harmonizome

Up-regulated genes (209):
AADACL4, ABCD2, ACE2, ADAM29, ADAM8, ADGRA1, ADGRG5, ADGRL3, ALDH1A1, ANXA10, ARGFX, ARHGAP36, ARL6IP1, ART1, ASCL5, B3GNT8, C12orf42, C13orf42, CACNG2, CARNS1, CCDC121, CCDC82, CCER2, CD34, CD8B,
CELF6, CFAP157, CFAP206, CFAP65, CLDN14, CLEC1A, COMP, COX6A2, CPE, CSTL1, CXCL1, CXCR1, CXCR2, CYP3A4, DAND5, DCLK3, DCST1, DCX, DEFB109B, DES, EDN2, EIF2AK1, ELP4, ENPP6, EPHA5,
ERFE, ERG, EYA4, F10, FAM111B, FAM153A, FARSA, FBXO15, FBXO39, FGF10, FGF16, FNDC9, FZD9, GCNT1, GGPS1, GH1, GJA3, GJD2, GMNC, GPR39, GPR75, GPT, GRIN3A, GTF3C3, GUCY1A1,
H2BK1, H4C1, H4C12, HLF, IDI2, IGSF10, IP6K3, IZUMO4, KCNU1, KCTD18, KIDINS220, KLF9, KLHL31, KRTAP10-1, LEMD3, LILRA6, LSM12, LYG2, MCIDAS, MEX3B, MISO1, MIXL1, MMADHC, MOBP, MRPL47,
MS4A15, MSMP, MUC1, MYH3, MYO1D, NAA11, NEIL3, NKX6-1, NLRC3, NMRK1, NMUR1, NPIPB8, NRN1, NXPE1, OOSP3, OR13A1, OR2A25, OR2B6, OR2T12, PARVG, PAX5, PAX7, PCDHGA4, PDE6A, PDE7B,
PGBD4, PIRT, PKP1, PLA1A, PLA2G4B, PLB1, POSTN, POU4F1, PRAM1, PRAP1, PRB4, PRG4, PROCR, PRODH, PRR35, PTGER3, PTGES, PXT1, RCN1, RHOJ, RIPPLY2, RNASE9, RNF222, RNF227, ROPN1,
RRP36, RS1, SAMD11, SCARA5, SCN3A, SCRT2, SH2D1A, SHE, SLC16A8, SLC25A34, SLC26A8, SLC9B2, SMIM3, SMIM38, SMIM47, SMKR1, SMTNL1, SNTN, SOX11, SOX21, SPDEF, SPINK4, SPMIP9, STMN3, SULT1A3,
SYNC, TCAF2, TDRD12, TEKT5, TEPSIN, TFAP2D, TGM4, THSD1, TMC3, TMEM187, TMEM255A, TMEM272, TMPRSS11E, TNFSF13, TPM4, TRPM1, TRPV3, TUBGCP5, UBE2D3, UBE2QL1, UBE3C, USP36, WNT3A, XPNPEP2, ZAN,
ZAR1L, ZBP1, ZFP92, ZNF132, ZNF24, ZNF324B, ZNF367, ZNF605, ZNF703

Silenced gene: ACAP2
